Organism: Homo sapiens
Source: Harmonizome dataset CM4AI KOLF21J CRISPRi Gene Perturbation Atlas
Set type: gene perturbation
Association: gene-gene perturbation associations by differential expression of gene A following perturbation of gene B
Measurement: gene expression by RNA-seq

Increased expression (264):
A3GALT2, ZFP92, STARD6, NFAM1, GDF9, DRP2, GNAT3, PDCD1LG2, UBA7, DMBX1, P2RY13, FGF23, MYT1L, COL19A1, POF1B, INHA, MTTP, CCR6, TAF7L, C8orf48, NOBOX, ITGAL, DNAAF19, CFAP97D2, PRR22,
UPK1B, YIPF7, TMEM238L, ART1, RAG1, DSG3, PRR29, ZPLD1, SLC22A13, PNMA5, DPEP2, RAX, SLC26A1, SIGLECL1, LRRTM2, CX3CL1, C9orf152, ZFP57, SPAG8, GAD1, MGAM2, SSMEM1, GDNF, ADAMTSL5, ADAMTSL2,
BFSP2, PCDH8, MYL4, JKAMP, DPPA3, SLC28A2, CRH, ATOH1, MPL, TCAF2, XCL1, ARSI, TUBB1, C19orf67, SLC9C2, OTUD6A, LDHC, TMC2, F2, LRTM3, PLN, RHCG, HEY1, DUSP8, SMLR1,
SSX2B, SAG, GCSAM, IMPG1, CAPN9, ROPN1B, ROPN1L, CIMIP2B, THSD8, CPNE8-AS1, ANKRD42-DT, PEAK3, IHO1, PPP4R3C, VSIR, GIPC3, FOXD4L5, FAM131C, NKX2-2, ARHGDIB, TAS2R5, NRN1, KLHL35, SLCO1B3, HRH4,
UPK3A, AKR7L, LOC124905976, CYP2F1, AKR1D1, MTMR11, S100P, TBX5, SH3TC2, ADGRG1, TLR8, C1orf162, AXDND1, MAG, ZSCAN5B, FGF8, PDCD1, DGCR6, DUOX2, MAP3K19, WFDC1, KCNF1, C16orf78, CPA2, CCDC27,
BAHCC1, IL40, VWA3B, GRIN1, HSPB9, PAG1, OR9Q1, ZP2, DUSP26, PCDHGB4, PCDHGB5, TFAP2A, KCNK3, KCNK9, COMP, ANKS4B, CATIP, PGR, SH2D1B, LY6G6D, SPATA19, KCNA7, CNR2, CXorf58, CNGB1,
NPM2, FCER1G, OR5B2, CTSF, CFAP47, PRPH, FSHR, HLA-DQA1, ARL13A, TF, ANKRD55, SIGLEC16, PRH2, GPR68, GOLGA8T, TMIGD3, PITX3, RBP3, FOXG1, ACTR3C, SLCO1C1, COL22A1, CLCA2, CD3D, TMPRSS12,
ALLC, ANKRD2, NKX6-1, KCNH3, GRAPL, NPR3, PRSS21, GALNT15, MS4A12, ALOX15B, PRRX1, PRAME, PASD1, PCDHGA11, ANKRD33, CARNS1, LPA, ASCL5, NUTM2F, IFI35, LRRC19, GPRASP1, AHCYL1, FXYD1, FSD1,
SPTLC3, H2AC4, SLC67A1, LIX1L, FILIP1, MROH7, B3GNT4, ARHGAP11B, SWT1, CLDN10, SLC35E3, PIGV, DCUN1D2, HMGA1, ACKR3, GLRA3, ABI3, HTR3E, H2BW2, CDC50B, VN1R1, SSBP1, MERTK, EGR2, INHBC,
MLIP, TCEA3, MEIS1, MRPS33, ALG1, CLDN7, PBDC1, LGR5, PICALM, DUSP1, CCDC192, CIAPIN1, PARP3, RAC2, RAVER1, C2CD4B, ITPK1, CCDC125, AFTPH, CHST11, LEFTY1, ERBB4, COL1A1, SLC39A1, BEX5,
THRAP3, DCBLD1, ZNF624, ITPRID2, KIT, PRKACA, RFX3, DSTN, ARL5A, DEPDC1, GTSE1, ZC3H14, THOC7, ENPP1

Decreased expression (114):
RASD1, OTUB2, ANGPT4, CNGB3, ALX4, PIK3C2G, PLGLB2, KRT17, IRX3, EDN1, TBX10, CSAG1, GPR22, BMP5, CAMK1G, CCDC83, TEX101, CLEC2A, CYP3A4, ABCB11, CA1, TMPPE, INCA1, ASB6, FLRT1,
VEGFD, ELFN2, CBLIF, LOC124902436, DNAAF6, SUMO1, SLC16A14, ZNF57, CD164, FNBP1, TRA2B, SSR4, SLC45A1, UPP2, ABTB1, MED6, COPS6, PPP1R3E, EMC6, OSBP2, CAPG, SPATA21, TAS2R31, ITGB1BP2, PADI3,
SLC7A14, RPL39, IL15RA, TTC13, CADM3, MANEA, ARHGEF33, PCDHA9, PATL2, XYLT1, TTC29, DNAJA1, ZNF761, NTN4, SPMIP4, RSKR, THAP6, EPS8L1, ZNF555, FOXO3B, PRR19, REEP1, CD37, ADRA1D, ARL11,
TSGA10IP, GDF15, CHRNA4, EGFL8, MARVELD3, OR52A1, VRK2, TMEM130, GPR27, SLC6A11, CEP20, CIART, ZNF234, NPM1, PFKM, FKBP14, ETF1, RBM17, XPO5, OSBPL7, THRB, EPS8, HECTD1, DBF4B, ARRB2,
KMT5B, SEM1, TUSC1, FAM43A, RPS28, RANBP2, TNFSF12, HADHA, POLR3GL, GNPTG, HECA, LARS2, VDAC1, GORASP1

Gene list: PIP5K1C
phosphatidylinositol-4-phosphate 5-kinase, type I, gamma. This locus encodes a type I phosphatidylinositol 4-phosphate 5-kinase. The encoded protein catalyzes phosphorylation of phosphatidylinositol 4-phosphate, producing phosphatidylinositol 4,5-bisphosphate. This enzyme is found at synapses and has been found to play roles in endocytosis and cell migration. Mutations at this locus have been associated with lethal congenital contractural syndrome. Alternatively spliced transcript variants encoding different isoforms have been described.[provided by RefSeq, Sep 2010] (NCBI Entrez Gene Database, 23396)
